Set: Down-regulated Genes In mutHtt Expressing HEK293 Cells GSE78928
Species: Mus musculus
Database: Enrichr library HDSigDB Mouse 2021
Study: GSE78928
Set type: gene signatures collected for Huntington's disease research
Resource: https://www.hdinhd.org/

Genes (130):
- Clu (clusterin)
- Tet1 (tet methylcytosine dioxygenase 1)
- Ttc33 (tetratricopeptide repeat domain 33)
- Phldb2 (pleckstrin homology like domain, family B, member 2)
- Sema3e (sema domain, immunoglobulin domain (Ig), short basic domain, secreted, (semaphorin) 3E)
- Plcb1 (phospholipase C, beta 1)
- Lbh (limb-bud and heart)
- Slc39a10 (solute carrier family 39 (zinc transporter), member 10)
- Ifitm1 (interferon induced transmembrane protein 1)
- Adm2 (adrenomedullin 2)
- Abcd2 (ATP-binding cassette, sub-family D member 2)
- Plat (plasminogen activator, tissue)
- Tmem255a (transmembrane protein 255A)
- Sntb1 (syntrophin, basic 1)
- Itga4 (integrin alpha 4)
- Slc7a11 (solute carrier family 7 (cationic amino acid transporter, y+ system), member 11)
- Vldlr (very low density lipoprotein receptor)
- Lima1 (LIM domain and actin binding 1)
- Tmcc3 (transmembrane and coiled coil domains 3)
- Cntn1 (contactin 1)
- Pdk1 (pyruvate dehydrogenase kinase, isoenzyme 1)
- Cfap97 (cilia and flagella associated protein 97)
- Cth (cystathionine gamma lyase)
- Prss12 (serine protease 12 neurotrypsin (motopsin))
- Pck2 (phosphoenolpyruvate carboxykinase 2 (mitochondrial))
- Prkg1 (protein kinase, cGMP-dependent, type I)
- Slc2a12 (solute carrier family 2 (facilitated glucose transporter), member 12)
- Fscn1 (fascin actin-bundling protein 1)
- Clic4 (chloride intracellular channel 4)
- Jdp2 (Jun dimerization protein 2)
- Aldh1l2 (aldehyde dehydrogenase 1 family, member L2)
- Mmp2 (matrix metallopeptidase 2)
- Tcf24 (transcription factor 24)
- Edil3 (EGF-like repeats and discoidin I-like domains 3)
- Sesn2 (sestrin 2)
- Cdh1 (cadherin 1)
- Pnpla8 (patatin-like phospholipase domain containing 8)
- Lrp1 (low density lipoprotein receptor-related protein 1)
- Ifitm2 (interferon induced transmembrane protein 2)
- Phlda2 (pleckstrin homology like domain, family A, member 2)
- Lratd2 (LRAT domain containing 2)
- Cryl1 (crystallin, lambda 1)
- Dclk1 (doublecortin-like kinase 1)
- Slc25a24 (solute carrier family 25 (mitochondrial carrier, phosphate carrier), member 24)
- Insig1 (insulin induced gene 1)
- Serpinf1 (serine (or cysteine) peptidase inhibitor, clade F, member 1)
- Mdfic (MyoD family inhibitor domain containing)
- Bnip3l (BCL2/adenovirus E1B interacting protein 3-like)
- Lrrc8d (leucine rich repeat containing 8D)
- Tsc22d3 (TSC22 domain family, member 3)
- Ubash3b (ubiquitin associated and SH3 domain containing, B)
- Tgm2 (transglutaminase 2, C polypeptide)
- Chac1 (ChaC, cation transport regulator 1)
- Lrp2 (low density lipoprotein receptor-related protein 2)
- Pros1 (protein S (alpha))
- Bach2 (BTB and CNC homology, basic leucine zipper transcription factor 2)
- Nid2 (nidogen 2)
- Basp1 (brain abundant, membrane attached signal protein 1)
- Slc35f1 (solute carrier family 35, member F1)
- Calcrl (calcitonin receptor-like)
- Nrcam (neuronal cell adhesion molecule)
- Hpcal4 (hippocalcin-like 4)
- Syne1 (spectrin repeat containing, nuclear envelope 1)
- Slfn5 (schlafen 5)
- Bcat1 (branched chain aminotransferase 1, cytosolic)
- Amn1 (antagonist of mitotic exit network 1)
- Psat1 (phosphoserine aminotransferase 1)
- Ddr2 (discoidin domain receptor family, member 2)
- Tspan2 (tetraspanin 2)
- Procr (protein C receptor, endothelial)
- Bmp6 (bone morphogenetic protein 6)
- Hhip (Hedgehog-interacting protein)
- Bche (butyrylcholinesterase)
- Smarca1 (SNF2 related chromatin remodeling ATPase 1)
- Mthfd2 (methylenetetrahydrofolate dehydrogenase (NAD+ dependent), methenyltetrahydrofolate cyclohydrolase)
- Slc2a3 (solute carrier family 2 (facilitated glucose transporter), member 3)
- Prkdc (protein kinase, DNA activated, catalytic polypeptide)
- Ptprd (protein tyrosine phosphatase receptor type D)
- Itga9 (integrin alpha 9)
- Myof (myoferlin)
- Sema6b (sema domain, transmembrane domain (TM), and cytoplasmic domain, (semaphorin) 6B)
- Cdkn1a (cyclin dependent kinase inhibitor 1A)
- Paqr8 (progestin and adipoQ receptor family member VIII)
- Tmem47 (transmembrane protein 47)
- Add3 (adducin 3)
- Mgat3 (mannoside acetylglucosaminyltransferase 3)
- Vcan (versican)
- Flt1 (FMS-like tyrosine kinase 1)
- Spock3 (sparc/osteonectin, cwcv and kazal-like domains proteoglycan 3)
- Ccnd2 (cyclin D2)
- Krt8 (keratin 8)
- Adgrl3 (adhesion G protein-coupled receptor L3)
- Enpp2 (ectonucleotide pyrophosphatase/phosphodiesterase 2)
- Cdc14a (CDC14 cell division cycle 14A)
- Iqgap2 (IQ motif containing GTPase activating protein 2)
- Plekhg1 (pleckstrin homology and RhoGEF domain containing G1)
- Ahnak (AHNAK nucleoprotein)
- Angpt1 (angiopoietin 1)
- Atf3 (activating transcription factor 3)
- Fam131b (family with sequence similarity 131, member B)
- Rbp1 (retinol binding protein 1, cellular)
- Dsc2 (desmocollin 2)
- Atp1b2 (ATPase, Na+/K+ transporting, beta 2 polypeptide)
- Met (met proto-oncogene, receptor tyrosine kinase)
- Ifi30 (interferon gamma inducible protein 30)
- Ass1 (argininosuccinate synthetase 1)
- Arhgef6 (Rac/Cdc42 guanine nucleotide exchange factor 6)
- Acsl4 (acyl-CoA synthetase long-chain family member 4)
- Ptprf (protein tyrosine phosphatase receptor type F)
- Eif4e3 (eukaryotic translation initiation factor 4E member 3)
- Emp3 (epithelial membrane protein 3)
- Ddit4 (DNA-damage-inducible transcript 4)
- Sparc (secreted acidic cysteine rich glycoprotein)
- Coro2a (coronin, actin binding protein 2A)
- Pgm5 (phosphoglucomutase 5)
- Dhrs3 (dehydrogenase/reductase 3)
- Dars2 (aspartyl-tRNA synthetase 2 (mitochondrial))
- Ank3 (ankyrin 3, epithelial)
- Gpm6a (glycoprotein m6a)
- Dock11 (dedicator of cytokinesis 11)
- Ank2 (ankyrin 2, brain)
- Eef1a2 (eukaryotic translation elongation factor 1 alpha 2)
- Lrba (LPS-responsive beige-like anchor)
- Hspa13 (heat shock protein family A (Hsp70) member 13)
- Zc3h6 (zinc finger CCCH type containing 6)
- Asns (asparagine synthetase)
- Deptor (DEP domain containing MTOR-interacting protein)
- Gng12 (guanine nucleotide binding protein (G protein), gamma 12)
- Gng2 (guanine nucleotide binding protein (G protein), gamma 2)
- Sfrp1 (secreted frizzled-related protein 1)
